# spiradoline

Organism: Homo sapiens
Source: DSigDB
Evidence: expression signature from Connectivity Map microarrays

Up in PC3 cells (1):
- RCC1 (regulator of chromosome condensation 1)
